CRCGN013_HEPG2_24H:P13
Homo sapiens, Harmonizome dataset Carcinogenome Chemical Perturbation Carcinogenicity Signatures

methoxychlor 20.25 um perturbation at 24 h in HEPG2 (Carcinogenome)

Set type: small molecule perturbation
Association: gene-small molecule perturbation associations by differential expression of gene following small molecule perturbation
Measurement: gene expression by L1000 assay

Increased expression (17):
PPARG, RPL39L, GNAI1, HEBP1, ABCC5, STIMATE, ABHD6, PIH1D1, ANO1, CTSL, GATA3, KIF5C, TBP, CYCS, LPAR2, RRAGA, CCNF

Decreased expression (21):
HSD17B11 ITGAE GNAS NUP93 NT5DC2 CCNB1 PCCB LDHD SLC7A5 CASP7 CCDC86 ADI1 DNAJA3 UBE3C CCNB2 ABCF3 TNIP1 MAPK13 NLRP2B PCNA HERPUD1
